Gene list: Rilpivirine
Species: Homo sapiens
Database: Enrichr library LINCS L1000 Chem Pert Consensus Sigs
Set type: genes differentially expressed after treatment with a drug or compound
Resource: https://maayanlab.cloud/sigcom-lincs/#/Download

Up-regulated or higher (248):
ABCA8, ADH1B, ADH5, ADIPOQ, AKAP12, AKR1B1, AKR1C2, ALDH4A1, AMOTL2, ANK3, ANXA3, AOX1, APBB2, ARL6IP5, ARMCX1, ARPC1A, ARPC1B, ASPH, AZGP1, BACH2, BARD1, BHMT2, BIN1, BMP2, BPI,
BSPRY, BTG2, C7, CALD1, CAMP, CASP10, CAV1, CAV2, CAVIN1, CAVIN3, CBLC, CCN1, CCNB2, CD52, CD79B, CDC20, CDC42EP3, CDCA4, CDK14, CEBPA, CENPU, CHAC1, CHRDL1, CLCA2, COG7,
CPM, CREB1, CRK, CSTA, CTBP2, CTDSPL, CTSG, CXCL1, CXCL12, CXCL9, DAXX, DCTD, DEFA4, DEGS1, DIXDC1, DLD, DPYD, DTL, DUOX2, E2F2, EFNB2, EIF4H, EIF5A, ELANE, ELP5,
EXT1, F3, FABP4, FABP5, FABP7, FAT2, FBLN5, FEN1, FGFBP1, FHL1, FLRT3, FOXO1, FRMD4B, FXYD6, FZD2, FZD7, G0S2, GABRP, GAL, GALNT14, GALNT7, GNAI1, GNAL, GNB2, GNG3,
GPM6B, GPX3, GSDME, GTF2I, GYPC, HHEX, HLA-DPA1, HLA-DPB1, HLA-DRB1, HMGCS1, HSD17B6, HSPA8, ID3, IFRD2, IGFBP2, IGLL1, ITGAE, ITGB6, JAG1, KANK1, KANK2, KDM5D, KHDRBS3, KIF14, KLHL9,
KLK10, KRT17, KYNU, L1CAM, LCN2, LMOD1, LRIG1, LTF, MAGED1, MALL, MAOA, MBD2, MCM2, MCM3, ME1, MEIS2, MET, MME, MMP7, MPO, MRPS16, MRPS2, MSRA, NCAM1, NDN,
NEFH, NID2, NMU, NOTCH2, NPY1R, NR2F1, NR2F2, NT5DC2, NVL, OLFM1, OLFML2A, ORC5, OSMR, PCYOX1, PDE2A, PDE8B, PDZK1IP1, PEG3, PER3, PLAT, PLIN1, PLK2, POLR2I, PPFIBP1, PRG2,
PRSS8, PRTN3, PRUNE2, PTN, PTPN13, PTPRZ1, PUF60, RAB27A, RARRES2, RBP4, RBPMS, RELN, RFC2, RFTN1, RHOBTB1, RNF128, RNF144A, ROBO1, RPS4Y1, RPS6KA2, RSL1D1, RTN1, S100A8, S100A9, S100P,
SCG5, SETD5, SFRP1, SH3GL2, SHMT1, SLC1A1, SLC43A3, SLC4A4, SLPI, SMAD1, SNTB2, SOBP, SORBS1, SORBS2, SOWAHC, SOX11, SSBP2, ST6GALNAC2, STMN2, STUB1, SYT1, TACSTD2, TARP, TCF7L2, TCL1A,
TCN1, TEK, TFPI, TGFBR2, THBS1, TIMP4, TMEM131L, TMEM243, TNFAIP8, TOP2A, TPST1, TRIM16, TRIP6, TSPAN1, TTC3, TUBA4A, VPREB3, WASHC4, WDR18, WNT5A, ZFP36L1, ZKSCAN1, ZNF22

Down-regulated or lower (246):
CES3 GPR183 ISYNA1 TKTL1 SH3BP4 SELL COL15A1 KRT8 CLCA1 WIF1 COL5A2 MT1X HSPH1 GNA15 DLGAP4 LMO2 MAGEA3 HMGCS2 IRF7 PLEKHM1 DRC9 ZNF331 S100A4 ETNK1 MT1E
CCNB1 HAL CDH17 DNAJC6 NXT2 CXCL2 CA2 UGT2B15 FOXO4 GATA6 MERTK PRP4K EVI2A CPT1A CREM PHLDA1 EPCAM PDHX MARCKSL1 CASP9 VEGFA CHMP6 APOLD1 GLO1 ADIRF
ANXA13 PPOX VPS35 TMEM59 CLDND1 SLC6A8 DEFA6 DEFA5 KCNJ2 RSRP1 SLC35F2 FBXO2 BTG3 LRRFIP1 HILPDA GLUL ADM CALCOCO2 HIC2 PPFIA1 CTSH CLIC1 HMGB3 DDX21 VDR
FGFR3 OXA1L FGFR1 MPP1 DDX3X IGFBP5 AACS SERINC5 NCOA2 MT1M ERBB4 PRAME RPIA BPIFA1 SERPINI1 PIP4K2C MAGEA6 DSP WBP1L RNH1 CD55 TSC22D2 OXTR PROM1 MAN2A1
CCDC86 TSPAN7 RGS1 ZBTB10 LIMS1 PSMD4 DOK5 TMEM41B EFHD1 MGST3 IFITM1 CHST1 CD93 SLC19A2 SOAT1 AKR7A2 HMOX1 NCALD TPP1 SOD1 PLEKHB1 IFI27 CHI3L2 DMBT1 DNAJB6
ADGRG6 GLA DVL3 CHMP5 ATP6V1D TUBB2A MEF2C GALNS MBTPS1 PSMA6 SERPINB9 ENPP4 SDCBP ENOPH1 CTH NTS GSTZ1 RGCC SCD5 GAB2 S100A10 GJA1 MINK1 PLXNA1 MT1F
PSMB3 CBX1 NDUFV2 TMEM134 MX1 ENPP2 INHBB SOHLH2 QPCT MAP3K8 CYP26B1 FAM169A MYLK VPS41 EZR CXCL8 FTH1 SPINK1 PEX11A SLC26A3 SLC31A2 L1TD1 ZNF217 FXR1 TSPAN3
SERPINA1 SMAP1 RAB11FIP1 SLC2A3 EVA1B DYNLRB1 MAGEA12 LYZ ENTPD1 NDUFAF4 CDKN2A UFC1 RRS1 ABHD4 MX2 FAR2 RHEB ANXA5 IMPA1 TMEM14A GRAMD2B CHI3L1 MAP2K6 OLFML2B CHSY1
B4GALT3 ACSBG1 GPR37 PRKCQ PFDN2 SRC LEF1 CYCS C2CD5 RBX1 TCFL5 MAMLD1 PDLIM4 BEX1 RNF5 VAMP8 NDUFB8 LGALS4 GRWD1 NBR1 HNRNPA1 GABARAPL2 UCP2 GLUD1 UGT2B17
GMPR COL18A1 SOX9 IL33R HSBP1 EMP3 SIK1 NAA40 TFRC PLAAT3 MT1H MT1G PLIN2 GABARAPL1 SLC20A1 SEC14L1 COL6A2 SPINT2 HPCAL1 INSR ISG15
